Gene list: RPSA
Species: Homo sapiens
Database: Harmonizome dataset CM4AI KOLF21J CRISPRi Gene Perturbation Atlas
Description: ribosomal protein SA. Laminins, a family of extracellular matrix glycoproteins, are the major noncollagenous constituent of basement membranes. They have been implicated in a wide variety of biological processes including cell adhesion, differentiation, migration, signaling, neurite outgrowth and metastasis. Many of the effects of laminin are mediated through interactions with cell surface receptors. These receptors include members of the integrin family, as well as non-integrin laminin-binding proteins. This gene encodes a high-affinity, non-integrin family, laminin receptor 1. This receptor has been variously called 67 kD laminin receptor, 37 kD laminin receptor precursor (37LRP) and p40 ribosome-associated protein. The amino acid sequence of laminin receptor 1 is highly conserved through evolution, suggesting a key biological function. It has been observed that the level of the laminin receptor transcript is higher in colon carcinoma tissue and lung cancer cell line than their normal counterparts. Also, there is a correlation between the upregulation of this polypeptide in cancer cells and their invasive and metastatic phenotype. Multiple copies of this gene exist, however, most of them are pseudogenes thought to have arisen from retropositional events. Two alternatively spliced transcript variants encoding the same protein have been found for this gene. [provided by RefSeq, Jul 2008] (NCBI Entrez Gene Database, 3921)
Set type: gene perturbation
Association: gene-gene perturbation associations by differential expression of gene A following perturbation of gene B
Measurement: gene expression by RNA-seq

Increased expression (323):
WDR88, PKP3, HES4, HYAL3, RASA4B, MYBPC3, SH2D5, DUSP15, CPT1B, PTAFR, IL17RC, BMP8B, ADAM33, HSD3B7, PHKG1, PON1, PON3, MAGEA4, COLEC10, SCGN, GIP, LRRC8E, SLC26A9, SLC26A7, ACTG2,
SERPINA10, IGFL3, ADAM32, NCMAP, TMEM176B, TMEM176A, AKR1C2, GYPB, FCRL5, SLC44A4, MMP20, AVP, PTGS1, LGALS3, GALR2, SP6, GPA33, HACD4, HRK, EBI3, RBP5, FXYD2, ALDH1A1, ABI3BP, GNRH1,
LRRIQ4, ALPK2, SLC5A11, SUSD2, GCKR, B3GALT2, PCDH9, USP50, TMEM79, SH3RF2, KCNE4, KCNE1, TTLL2, CLEC5A, PRSS36, ZC2HC1B, SPMIP2, MISP3, ETFRF1, BORCS6, SPATS1, CES4A, YIPF7, ALX3, VGLL3,
PLCZ1, GRID1, KLB, IFIT1B, SHROOM1, REP15, H1-6, CCDC9B, FYB1, THSD8, SPMIP8, SAXO4, CRIPTO3, NPIPA6, LOC124904542, LOC124903372, ZNF723, H2BW1, GARIN2, C1QTNF12, ODAD4, FHIP2B, RAB6D, HTR3C, FBXO22,
BIK, PCDHB15, PITPNM1, FPR2, USH1G, KLHL35, PIGH, MAMSTR, FER1L6, CCDC110, SOX7, SOX6, KDELR3, SLC6A2, PPP1R42, TSGA10IP, SUMO4, DUSP18, CNTN5, LGSN, HIVEP3, PTH, BLNK, RBM46, SAA4,
CNTFR, FAM186B, TBX4, IAPP, RERG, OR2A14, FAM167B, PDGFRL, ZDHHC11B, RSPH10B2, ETNPPL, DCLK2, SNX31, JSRP1, CAMK2A, GOLGA6C, HPD, TNNI3K, SLC6A13, HTR1E, CDH18, C2CD4D, DAPK2, EFCAB5, SIT1,
PDCD1, CSPG5, LMF2, PLA2G4B, GABRE, DOC2B, ZNHIT2, TMCC2, FNDC5, MR1, SLC14A1, AP4B1, HDAC10, CERKL, LMOD3, LMOD1, B9D2, DND1, ERH, HSD11B1, CYTH4, ABLIM3, POU4F1, HLA-G, CITED1,
ARHGAP40, ZNF837, PDK2, CCDC175, EIF4E1B, RPGRIP1, XIRP2, CHST13, CCDC184, HCK, RASGRP4, MUC19, RNF128, PCDHA13, RHBDL1, MOB3C, MESP2, CRYBA4, ZGLP1, GLRB, CLEC9A, HTR1B, CFH, SNTN, RGN,
PRCD, FAM53A, LTB4R, SLC7A7, GPRC5C, POTEF, COL12A1, GH2, INPP5E, ABCG2, C22orf23, CBFA2T3, FGF16, RBKS, CLCNKB, ABCD1, SLC24A4, CD101, PTGDS, TIMP4, NTSR1, DCST2, KANK4, ABHD1, IRX4,
GLB1L, PICK1, AK8, WSB2, HMGB2, SURF1, SSR3, UBAC1, NUDCD1, RAB5IF, PPP1R21, IRF1, HELQ, PITPNM2, DBP, KLHDC9, SLC35C1, UQCRHL, NECAB3, BMAL1, ZNF772, NT5C, PHOSPHO2, UBAP1, PRR15,
NPLOC4, PGAP3, RASSF4, DIP2C, PHYKPL, NATD1, APOBEC3F, P2RY12, H2BC10, INPP1, GJB7, GPANK1, RCOR3, RPS16, FAM111B, GPC3, BORCS5, CSNK1G1, MLLT6, NDUFAF2, PCGF6, NUS1, TBP, TTC33, FXYD7,
TRNT1, IL17RA, TUBGCP2, RNMT, FKBP11, DHX29, CDH23, AP1AR, MMP26, TMEM243, MMP9, TRIM26, TBC1D8, AFMID, RNF24, REXO4, CKS1B, RBM47, LAMTOR4, EXD2, SECISBP2, MAEA, TET3, SCTR, SLC15A2,
NUAK2, PEX11B, TADA2B, IL6ST-DT, SRXN1, HDAC6, TCF3, MADCAM1, MATK, HOGA1, CACNA1F, BBOF1, SPRYD3, COLEC11, EDF1, SLIT1, PFN4, TMEM204, TMEM229B, ESRRB, SVEP1, ZNF572, MGAT2

Decreased expression (167):
MRO, DIRAS1, FAM131A, GHR, MGAT5B, VWA5B1, ALG1L2, ADAMTS2, JMJD4, CDH7, SLC3A1, ZNF57, SLC25A10, FAM124B, LRP10, TICAM2, TSKS, FES, SNTG1, SLC22A4, CHL1, ST8SIA4, VENTX, GRM1, FSCN3,
CD37, MICU1, TDRD7, BRINP2, AP4M1, FOXO4, RCC1, PRADC1, TMEM238, NOXA1, H2BC26, VPS33B, EFNA1, ARSL, OTUD1, HPCA, PUS10, SCN1B, SLC2A6, PDP1, SLC35H1, ZNF225, CALCR, FIGNL1, SLC67A2,
CALCB, UPK2, ABCB9, CCDC177, BMI1, NLGN3, CFAP46, PLCB1, EPS8L1, ERCC5, ANKRD52, TNFSF11, TSC22D1, ZNF438, C2orf42, TBC1D9B, RYR1, ACSM3, GATM, ZNF66, TMEM125, SMIM3, C14orf39, CNTROB, C11orf65,
FBLN2, ART5, PHF6, ELOVL7, SRSF11, SPTY2D1, ELMOD3, ERCC1, RPSA, SMCHD1, NOA1, CALR, P3H1, DNAJB4, DSC2, L3MBTL2, HSD17B3, PFKM, EMX1, C4orf36, ALG1, RFX5, ST8SIA1, AP1B1, CFTR,
KRT10, GALNT14, NFIL3, NCAPG, CRTAP, MYL12A, PTPRG, OBI1, PHLPP2, EIF3G, COL21A1, C5orf34, CHST8, SPATA13, PTPA, RRP12, RRM2, ASPH, SLC71A2, SPRY3, CCDC107, ZNF385A, CCDC28B, BNIP3, IL4R,
FEM1B, TMOD3, CCDC32, PLEKHG4B, ZNF532, ZNF281, ZNF445, ZC3H14, CPLX2, LRRK1, CHST14, GDAP1L1, ESR2, TYW2, CCDC15, HEATR4, TBL1XR1, ZNF574, RAB19, RSPH3, CEP41, ODAD3, CD320, PHF10, ZNF700,
WIZ, RPS20, IK, ELK4, RUNX1, RRP1B, GNL3L, ALG11, FILIP1L, NHSL3, CCDC9, TSPYL2, KAT5, CTDP1, ABRACL, POLN, CACNG6
